# Diisopropyl Fluorophosphate-3.75 mg/kg in Water-Rat-Heart-1d

Organism: Rattus norvegicus
Source: Enrichr library DrugMatrix
Set type: genes differentially expressed in rat or human cells and tissues after a compound
Resource: https://ntp.niehs.nih.gov/drugmatrix/

Up-regulated or higher (303):
Abra, Acadl, Acat1, Acox1, Acta1, Acta2, Actn2, Adamts1, Adamtsl4, Adora3, Adprhl1, Agrn, Akt2, Alas2, Alox15, Alpk3, Ankrd10, Anp32e, Ap2m1, Apoe, Arhgap21, Arid2, Atf3, Atp5f1a, Atp5mc3,
Atp5pb, Atp5po, Atp6v1c1, Baat, Bag3, Banf1, Bgn, Bhlhe41, Bri3, Btg2, Bzw2, C13h1orf115, C17h6orf62-ps1, C19h1orf198, C1qbp, Canx, Casq2, Cbx6, Ccdc141, Ccdc80, Ccng1, Cd36, Cd63, Cdc42, Cdv3l1,
Cfl1, Cisd1, Cisd3, Clcn1, Clic2, Clic4, Cltc, Coa5, Col4a1, Col4a5, Col5a1, Col6a1, Coq7, Cox5a, Cpd, Cpt1b, Crat, Cryab, Crym, Csrp3, Ctbp1, Ctsd, Dcn, Ddc, Ddx6,
Dennd2b, Depp1, Dlat, Dlc1, Dock9, Dsp, Dusp2, Dusp7, Dync1li2, Efr3a, Egln1, Egln3, Eif2b4, Eif4g2, Eln, Enc1, Fam111a, Fat1, Fcgrt, Fh, Fhl2, Fitm1, Fkbp1a, Flna, Fos,
Gabarap, Ghdc, Gja1, Glod5, Glul, Gnao1, Gnpat, Got2, Gpc1, Gpcpd1, Gpx3, Grn, Hadh, Hadhb, Hand1, Herpud1, HIAT1, Hip1r, Hk1, Hnrnpa1, Hopx, Hrc, Hrg, Hspa8, Hspb6,
Idh3g, Immt, Inhbe, Itgb1, Itm2c, Ivns1abp, Jade1, Jam2, Jun, Jup, Kat2b, Kcna2, Kcnk3, Khdc4, Kiaa1191, Klc4, Klf4, Klf9, Pnp, Kmt5c, Lamb2, Lamp1, Lamtor1, Ldb3, Ldha,
Ldhb, Lmod2, Lrpprc, Ltbp4, Lypla2, Maf1, Man1c1, Mdh2, Mfn1, Mgat3, Mgp, Mims1, Mlycd, Mmp2, Mrpl18, Mrps5, Msl3, Mtus1, Mybpc3, Myh11, Myh9, Mylk3, Ndel1, Ndrg4, Ndufaf8,
Ndufb11, Ndufs2, Ndufs7, Nedd4, Nek7, Nfe2l1, Nisch, Npc2, Npm1, Nptxr, Nr1h2, Numa1, Obscn, Otud4, P2ry2, P4hb, Pabir1, Pccb, Pcmtd2, Pdk2, Pdk4, Pdlim3, Pecr, Penk, Per1,
Pgam1, Phlda1, Phldb1, Phospho1, Plcg1, Plec, Plekhb2, Pln, Pmpca, Pnpla2, Pnrc1, Poglut3, Pola2, Polr2c, Popdc2, Ppif, Ppp1cb, Ppp1cc, Ppp2r1b, Ppp3ca, Prdx2, Prkar1a, Prph, Psmc1, Psmc5,
Psmd2, Ptgr1, Pts, Pttg1ip, Pyroxd2, Qki, Rab11fip5, Rabl6, Rack1, Ramp2, Rcan2, Rere, RGD1561181, Rnpep, Rps8, Rrad, Rraga, Rrp7a, Rtn1, Scn1b, Sdcbp, Sdhd, Sec31a, Serf2, Sesn1,
Sgta, Sh3bgr, Shank3, Slain2, Slc25a3, Slc2a4, Slc38a2, Slc4a3, Slc6a8, Smpd1, Snx3, Sod1, Sorbs1, Sorbs2, Sparcl1, Sptbn1, Srsf5, Stard7, Tacr1, Tcf4, Thada, Tie1, Timm23, Tjp1, Tle5,
Tln1, Tln2, Tmcc2, Tmed2, Tmem65, Tmem82, Tmod1, Tns1, Tob2, Tpd52l1, Tpt1, Trak1, Ttyh3, Txnip, Ucp2, Uso1, Usp2, Vdac2, Vdac3, Vegfa, Vegfb, Wdr13, Wipf1, Xirp1, Ypel3,
Ywhag, Ywhah, Zfp36

Down-regulated or lower (296):
Abca1, Acaa2, Acadm, Acot13, Akr1a1, Alkbh3, Amfr, Anapc11, Anxa1, Apoo, Araf, Arhgap8, Arl1, Arl8b, Armc10, Atp1b1, Atp5f1c, Atp5f1d, Atp5mc1, Atp5mc2, Atp5mf, Atp6v1f, Babam1, Babam2, Baz1b,
Bckdhb, Bmal1, Bola3, Bpnt1, Brd2, Bsg, Btf3, Bud31, Cavin1, Cavin3, Cd74, Cdipt, Cdk19, Chchd3, Chrac1, Churc1, Ciao2a, Ciao2b, Cidea, Ckm, Clns1a, Clu, Cmbl, Commd8, Cops4,
Cops6, Cops9, Cox6a2, Cox7a2l, Cox7b, Cox8b, Cstb, Ctla2a, Ctsh, Cyb5a, Cycs, Dab2ip, Dcxr, Ddx1, Decr1, Dennd5a, Dhrs7c, Dnaja2, Dnajc15, Dnlz, Dnpep, Dohh, Dpagt1, Dram2, Dynll1,
Dyrk2, Eef1b2, Eef2, Ehd2, Eif2s1, Eif4a1, Eif5, Emc2, Esd, Etfb, Fabp4, Fam162a, Fcf1, Fhl1, Fmc1, Fth1, Fundc1, Fuom, Fzd5, Gadd45a, Gadd45gip1, Gask1b, Gnat3, Grpel1, Gspt1,
H2az2, Habp4, Hacd1, Hcfc1r1, Hddc2, Hmgn1, Hnrnpk, Hprt1, Hsbp1, Hspb8, Hspe1, Htra3, Ibsp, Idi1, Igfbp5, Ing4, Ints14, Isca1, Itga7, Kank1, Kansl2, Kdelr1, Kgd4, Kmt2b, Lamb1,
Lamtor2, Ldhal1, Lgals1, Lias, LOC100910973, LOC312678, Lsm5, Macrod1, Mcee, Mcrip2, Med10, Mfn2, Micos10, Mpc1, Mrpl11, Mrpl16, Mrpl21, Mrpl28, Mrpl30, Mrpl32, Mrpl41, Mrpl42, Mrpl45, Mrpl53, Mrpl9,
Mrps14, Mrps23, Mrps25, Mrps35, Mrps7, Mrps9, Msrb1, Mtx2, Mxd4, Myl3, Ndufa10l1, Ndufa5, Ndufaf3, Ndufb10, Ndufb5, Ndufb8, Ndufv2, Nfkb1, Nipsnap1, Nlgn2, Nme2, Nnt, Nop53, Nsa2, Ntm,
Nudt4, Oxa1l, Pacc1, Pdk1, Pdp1, Pdpk1, Pgk1, Phb2, Phpt1, Pitpnb, Pitrm1, Pkig, Pklr, Plpp7, Pnpt1, Pofut2, Polr2f, Ppp1r14c, Prc1, Psma4, Psma5, Psmb10, Psmb3, Psmc4, Psmd6,
Psme1, Psme2, Ptpn11, Pxmp2, Rab11a, Rab11b, Ran, Rangrf, Rarres2, Rbis, RGD1563521, Rhoa, Rmnd5a, Rnaset2, Rnf7, Rpl10, Rpl10a, Rpl12, Rpl21, Rpl23, Rpl32, Rpl39, Rpl6, Rps11, Rps15,
Rps17, Rps19, Rps20, Rps6, Rpsa, Rtl8a, Rtn2, S100a4, Samm50, Schip1, Sdf4, Sgcb, Slc25a4, Smad5, Smap2, Smim7, Snrnp27, Snrpb, Sod2, Spink8, St3gal5, St3gal6, Stmn1, Suclg1, Tagln2,
Tbca, Tcea3, Tceal8, Tfrc, Tigar, Timm10, Timp2, Tm9sf2, Tmem134, Tmem147, Tmem14c, Tmem38a, Tnfsf12, Tnni3, Tpm4, Tppp3, Trap1, Trappc2l, Trex1, Trim35, Tsen15, Tspan3, Ttc1, Tubb4b, Txn1,
Tyrobp, Uba2, Ube2g2, Ubl3, Ubr7, Ufl1, Uncx, Uqcc2, Uqcrh, Urod, Use1, Vim, Wbp1l, Wdr18, Wls, Wsb2, Ybx1, Ybx3, Ythdf1, Zfand6, Zfp330
